# CHAT

Organism: Homo sapiens
Source: Harmonizome dataset LINCS L1000 CMAP CRISPR Knockout Consensus Signatures
Set type: gene perturbation
Association: gene-gene associations by differential expression of gene A following perturbation of gene B
Measurement: gene expression by L1000 assay

choline O-acetyltransferase. This gene encodes an enzyme which catalyzes the biosynthesis of the neurotransmitter acetylcholine. This gene product is a characteristic feature of cholinergic neurons, and changes in these neurons may explain some of the symptoms of Alzheimer's disease. Polymorphisms in this gene have been associated with Alzheimer's disease and mild cognitive impairment. Mutations in this gene are associated with congenital myasthenic syndrome associated with episodic apnea. Multiple transcript variants encoding different isoforms have been found for this gene, and some of these variants have been shown to encode more than one isoform. [provided by RefSeq, May 2010] (NCBI Entrez Gene Database, 1103)

Increased expression (250):
MAP7, LGALS2, PRUNE2, MB, NFKBIE, XIC, MEF2C, CALML5, SOX9, AMDHD2, FABP7, PNMA2, RPA3, SPINK2, PDLIM3, TPM4, SHTN1, DCK, ARPP19, PHYH, AUTS2, MGAM, TYRP1, HS2ST1, NVL,
TNNI2, SLN, CCNB1IP1, ACTA1, RELB, BPHL, LTF, C1QBP, CD9, CRYAB, RRAGD, KRT14, CAMK2N1, TMEM38B, CAPN3, EFHD1, MYH2, COL3A1, PCNA, LYZ, GINS1, CCNA2, EVI2A, SLC38A1, CRIP1,
FAM162A, MAD2L1, THBS2, NSL1, PADI2, TCF4, TNNC2, F2R, MYBPC1, ITGAE, MYL2, PDLIM5, TTN, DLK1, ZBTB18, AP1AR, S100A8, ENOPH1, CHI3L1, NRN1, DEGS1, MSMO1, QRSL1, GPR37, ZNF189,
CADM1, CSTA, GTPBP8, COMMD8, GFAP, PITX3, KLHL41, TUBA1A, MLF1, CPVL, ACADM, PJA2, RNASE6, UQCRFS1, RAD23B, RASGRP1, AURKB, RGS10, DGKZ, DSCC1, CHI3L2, CA12, EEF1E1, CD52, KAZN,
SLC6A8, TUBB2A, POLE2, H1-10, MRPL13, CLDN3, MRPS28, IDI1, TEX30, NDUFB6, PAX6, PIK3CB, DSP, YEATS4, SERPINI1, MKKS, CRY1, CA2, CD164, CAMP, MAPK6, LST1, NDUFB5, FOXG1, ACTN2,
VPS72, DMAC2L, COL6A2, MAPT, S100A2, RGS1, MEN1, NXT1, PEG10, BEX1, UAP1, SH3BGR, CSRP3, H2AX, LIMCH1, SNX7, HILPDA, RBBP8, HOPX, FCER1A, BBOX1, MMP9, SET, SNX3, GAMT,
AGT, ABHD17A, RMI1, PPFIA4, ENC1, RXYLT1, PKM, ALOX5AP, SMCO4, FST, HPF1, FAM107A, PRDX3, TNNI1, PLEKHB1, CKS2, MYOT, AIF1, GMFG, SNRPG, MYL1, UBE2N, TDP2, CLEC11A, TCEAL9,
ATP6V0E2, ICA1, CRIPT, POLE3, BSPRY, GLB1L, BIRC5, PLGRKT, RFTN1, RIPK4, SLC16A6, MOCS2, RCN2, DLEU1, RAPSN, TMEM14A, GAS2L1, NEBL, SLC5A6, MAPKAPK5, RLIG1, ARMCX6, TPD52, SCGB2A2, ZNF91,
SDHAF3, CDC42, COX5A, RUBCNL, MYOZ2, COXFA4L2, IMPA2, SPARC, SIRT5, MRS2, TMEM106C, ARHGAP29, TMEM45A, DHFR, GOLGA7, PIP, ATP5F1C, COX7A1, MAG, MYL11, CLC, PRG2, ACYP2, MPC2, CKM,
WASHC3, SPIB, NSA2, CCNC, KLHL24, GMFB, ABHD6, SNRPB, MACROH2A1, RASSF2, WASF1, CDK18, TNFAIP3, COPS4, BGN, TICAM1, SLC2A3, CRNKL1, ATXN1, FGFR1, NCALD, PTPRCAP, F2RL1, PSRC1, TACSTD2

Decreased expression (248):
RPS4Y1, IFI27, MX1, KDM5D, IFI44L, ASS1, EIF1AY, CAV1, ID1, XPO7, ISG15, IFITM1, CASP10, CFI, TGM2, BST2, MGLL, TRIM22, MT1E, TENT5A, XK, AKR1C3, SELENBP1, AKR1C2, SCGB1A1,
CSGALNACT1, MX2, RSAD2, CYP1B1, AKR1C1, OAS2, CDCA4, IFI44, ADH1B, IFIT1, TMPRSS2, GDF15, ZNF589, FBLN1, GBP2, OSR2, EIF5A, PIEZO1, STAT6, LGALS3BP, CHP1, AKAP12, NR2F2, KYNU, TGFBI,
NPY1R, STOM, EPHB2, SLC30A1, CD38, SIK1, FIS1, MCOLN1, ROBO1, NLGN4X, C3, SLIT2, AHNAK, RND3, IFIT3, TSPAN7, THSD7A, GPRC5A, CFB, CFH, LPIN1, AGTR1, XAF1, RAPGEF2, ITIH5,
ADI1, RHOBTB3, MT1G, CDKN1A, EGR3, CEBPB, EIF5B, OGN, TFPI2, NEFH, TPBG, PID1, WARS1, APLP2, DUSP5, AQP1, AKR1B10, MMP10, CDC42EP3, HERC6, CXCL6, NID1, OAS1, CNOT4, BTG2,
SPTBN1, CDIPT, MET, ITPR3, TLR4, MT1M, IGFBP6, BASP1, DDX3Y, IFI6, APOL1, OLFM4, MT1H, AOC1, CAV2, SMAD3, DHRS9, NT5E, OLFML3, MECOM, ST6GAL1, PCSK5, GPX3, CYP4B1, MAP4K3,
GPA33, PFKFB3, C4BPA, CDK5RAP3, PLXNB2, KLK10, PDGFD, CXCL1, MDK, CEACAM5, OAS3, CXCR4, TM4SF1, GPX2, SAT1, IGF1R, ITGA6, IFI16, ALDH1A2, FAXDC2, PSAT1, VCL, DUOX2, STX4, CYRIA,
LRP4, IRS1, FOXO1, ALDH1A1, SLC6A14, NOTCH2, NR4A2, EGR1, UBE2H, LPAR6, CTSE, MKRN1, SSPN, BRD8, TMEM35A, BLTP2, SMTN, JAK1, MT1HL1, GLT8D2, MCAM, RREB1, GBA1LP, IFI35, ADIRF,
ANXA1, STK17A, IGF1, HMOX1, FAM222B, SRC, SASH1, TCIM, VSNL1, SEC14L1, RAP2B, LAMC2, GPRASP1, IRS2, STMN2, CHRDL1, HSD17B6, SERPINB6, ABCA8, CDK5R1, SETBP1, BTG1, SLC7A1, TMBIM1, C1S,
LMNA, BMP2, SNAP25, KAT2B, WNK1, PARP12, ALDOB, CPM, COL14A1, LAMA4, PNMA1, VEGFC, CHAC1, PLAT, SERPINB4, TFPI, WDR13, HSPA1A, ATP10B, LAMP3, OASL, CXCL2, FOSL2, KLK11, TNFRSF10B,
FABP4, SVEP1, DNAJC2, FOSB, GABRP, MUC4, CEACAM7, ABCG2, NEAT1, GPR87, VGLL4, RASA4, SLC7A5, LEPROT, SNTB2, LGALS13, EXOC7, GRIA2, LAMA3, CH25H, PRDX4, UPF3B, TIMP4

Link: https://ncbi.nlm.nih.gov/gene/1103
